Organism: Rattus norvegicus
Source: Enrichr library DrugMatrix
Set type: genes differentially expressed in rat or human cells and tissues after a compound
Resource: https://ntp.niehs.nih.gov/drugmatrix/

Up-regulated or higher (287):
Aadac, Abcb11, Acaa2, Acadm, Acsl4, Adhfe1, Adi1, Adora3, Adss2, Auh, Akr1c3, Akr7a3, Alad, Alas1, Aldh3a2, Aldh6a1, Ankrd13c, Apoa2, Apoc1, Arf4, Arl8b, Atp5f1a, Atp5f1c, Atp5mc3, Atp6v0b,
Babam2, Banf1, Bcap31, Bcas2, Bckdhb, Bkgd, Bola1, Bri3, C18h18orf32, C1qa, C2, Carhsp1, Ccl22, Ccl6, Cdc50a, Cdh1, Cdh17, Cert1, Chmp5, Churc1, Cib1, Cisd1, Cmbl, Cnn3, Cops4,
Cops9, Cox14, Cpeb4, Cr1l, Crb3, Cstb, Ctsf, Cxcl12, Cxxc5, Cyb5a, Cyp2c6, Cyp2e1, Cyp3a18, Cyp51, Cyp7a1, Dab2ip, Ddc, Ddx27, Decr1, Dhrs1, Diaph1, Dync1i2, Echdc2, Echs1, Eif3h,
Eif5, Emc3, Ephx2, Esd, F10, Fabp7, Fahd2a, Fam98a, Fbxo9, Fcf1, Fcna, Fmc1, Fth1, Fundc1, G6pc1, Gadd45gip1, Gbe1, Gchfr, Glod5, Glul, Glyatl2, Gnmt, Grhpr, Grpel1, Gsta2,
Gsta3, Gstp1, Gtf2h5, Haao, Hao2, Hexa, HIAT1, Hnrnpm, Hprt1, Hsd17b2, HSD3B, Hspa8, Hspe1, Icam1, Inmt, Isca2, Itih4, Jade1, Kank1, Kgd4, Kmo, Krcc1, Lamtor2, Laptm4b, Larp4b,
Larp7, Lhpp, LOC494529, Lsm5, Luc7l2, Lyplal1, Manba, Map2k5, Marchf6, Mat2b, Mbl1, Mcee, Mgmt, Mpc1, Mrpl15, Mrpl16, Mrpl18, Mrpl28, Mrpl32, Mrpl41, Mrpl43, Mrpl53, Mrps25, Mrps30, Mrps33,
Mrps35, Mrps7, Mtx2, Nae1, Naxd, Ndufa5, Ndufb11, Ndufb8, Nfe2l2, Nipsnap1, Nipsnap3a, Nlgn2, Nme2, Npm1, Nsun2, Pabir1, Pacc1, Park7, Pbld1, Pcbp1, Pck1, Pdcd6ip, Pdia5, Pemt, Pex5,
Pfdn1, Pgcka1, Phb2, Phpt1, Plpbp, Pmvk, Popdc2, Ppa1, Ppp1cb, Ppp2r5e, Prkd3, Prpsap2, Psma2, Psma4, Psma5, Psmb4, Psme1, Psme2, Pxmp2, Pyroxd2, Rab11a, Ranbp9, Rbbp7, Rbis, Rbks,
Rbp1, RGD1564906, Rnase4, Rnd2, Rnf128, Rnf19a, Rnls, Rpl23, Rpl39, Rps11, Rps15, Rps17, Rps20, Rps3a, Rps6, Rps8, Scn4a, Scp2, Sdhb, Sds, Selenof, Selenoh, Serbp1, Serpina10, Sft2d1,
Shfl, Skap2, Skic8, Slc19a2, Slc22a1, Slc40a1, Smagp, Snrnp27, Snrpel1, Snw1, Snx3, Snx5, Sod1, Sorbs1, Spcs3, Spp2, Ssx2ip, St3gal6, Stt3b, Sub1, Sult1e1, Tacr1, Tarbp2, Tbca, Tcp1,
Tgoln2, Timm10, Timm8a1, Tmem126a, Tmem256, Tmem50a, Tor1aip1, Trappc13, Trpm7, Tsc22d1, Tsen34, Tspan12, Txn1, Txnip, Uba2, Ube2b, Ubl3, Ubl4a, Ufsp2, Ugdh, Unc50, Upb1, Uqcc2, Uqcrh, Urod,
Use1, Vdac2, Vegfa, Vps29, Vps51, Vrk3, Washc3, Wbp2, Wdr11, Wfdc2, Yipf5, Zfand6

Down-regulated or lower (313):
Sigmar1, Herpud1, Oaf, Acsl1, Rida, Abhd14b, Rack1, Rnf10, Numb, Cpq, Cfl1, Pgrmc2, Mgst1, Ephx1, Ces1e, Sc5d, Pklr, Tmed7, Tmem97, Ldha, Iftap, P4hb, Fads1, Cp, Agpat2,
Rpsa, Bmp1, Ldhal1, Gamt, Cth, Cyp4f6, Fgb, Stap2, Prdx2, Ctsd, Slco1a1, Hand1, Gck, RT1-Da, C4bpa, Araf, Ppp2r1b, Apoa1, Amacr, Serping1, Tm4sf4, Ppif, Rpl6, Atp5po, Tmem176a,
Smim14, Pcyt2, Slc25a20, Hsd17b12, Serpina3m, Nudt4, Arhgef19, Suclg1, Hal, Stac3, Ca5a, G0s2, Cldn3, Pnp, Pts, Tat, Rpl12, C1qc, Ces1c, Grn, Dhrs3, Fcgrt, Pxmp4, Col18a1, Mst1,
Sumo3, Nr1h2, Slpi, Il6st, Nr2f6, Myh9, Slc25a25, Ak3, Slc37a4, Oxa1l, Manf, Slc6a13, Adipor2, Il1rap, Rab11b, Cbs, C1s, Cd74, Ugp2, Pdk2, Eef1g, Dhtkd1, Akr1d1, Acadl, Rps19,
C17h6orf62-ps1, Napa, Coa5, Copz1, Sephs2, Canx, Sdhd, Pdia3, Cdo1, Tram1, Hp, Ppp1r3c, Csrp1, Rbm8a, Tmbim6, Serpina3n, C3, Fbp1, Ctsc, Vps25, Ndufb10, Prph, Fmo3, Baat, Acadvl,
Rad23b, Scarb1, Os9, Dmgdh, Gckr, Etfb, Hacl1, Sert1, Atp5mc2, Selenbp1, Cpb2, Apoa5, Crot, Pdia4, Phlda3, Ybx1, Hoga1, Mlycd, Cyp2a2, Ctss, Mif, Slc2a2, Tmed9, Furin, Mgat2,
Fasn, Lcat, Csad, Nherf1, Gls2, Slc27a2, Srm, Orm1, Sult2a1, Nubp1, Rpl10a, Vmp1, Slc38a2, Cox7b, Atp5pb, Hmgcs1, Inhbe, Eef2, Khk, Lamp2, C1qb, Asgr2, Comt, Ebp, Nsdhl,
Gdi2, Hsd17b6, Dgat2, Gclc, Aif1, Itih3, Retsat, Gabarap, Ca3, Txndc15, Acta2, Rpl29, Btg2, Eci3, Hsd17b10, Serpind1, Cycs, Dnajc3, Dstn, Rpl10, Insig2, Fabp1, Hibadh, Atp5f1d, Nedd4,
Stard10, Vkorc1, Hpn, Pgrmc1, Agt, Cpt2, Fah, Gstm1, Igfbp3, Cd302, Gusb, Gc, Ahcy, Prodh2, Mgat1, Dpyd, Raly, Adtrp, Tsku, Fbxw5, Clu, Slc22a7, Pigr, Vtn, Sparc,
Gk, Hsd3b7, Asgr1, Hrg, Trim28, Trir, Tmem14c, Serpina3c, Lrp1, Ier2, Kdelr1, Masp2, Nit1, Pkdcc, Smpd1, Abcc2, Slc25a3, Serpina11, Atp5mc1, Arf5, Mtarc1, C4bpb, Selenop, Slc16a1, Akr1c14,
Tmem205, Cebpa, Tmem150a, Sdf2l1, Creg1, RGD1565889, Rab5if, Osgin1, Ugt2b15, Cyp1a2, Maob, Agxt2, Atp13a1, Swi5, Otc, Slc22a18, Pnrc1, Cfi, Sec22b, Msmo1, Acox1, Bach1, Tpt1, Cyp2c11, Bsg,
Acads, Slc38a3, Plg, Acaa1b, Ninj1, Arap1, LOC498277, Nt5e, Cyp3a23-3a1, Tst, Abcc6, Dus1l, Kynu, Azgp1, Fetub, Uso1, Ang, Hspa5, Alb, Tmed2, Ssr2, Slc10a1, Hspb8, Dio1, Pttg1ip,
Pah, Pgk1, Srsf5, Pecr, Hadhb, Cpn1, Adh1c, Slc25a10, Apoe, Eif4a1, Pon1, Gjb1, Dpys

Gene set: Ifosfamide-17 mg/kg in Saline-Rat-Liver-5d
